BB-58-LW82_1uM
Homo sapiens, Harmonizome dataset NIBR DRUG-seq U2OS MoA Box Gene Expression Profiles

Dose=1uM, 3-Pyridinecarboxylic acid, 1,4-dihydro-2,6-dimethyl-5-nitro-4-(2-(trifluoromethyl)phenyl)-, Methyl ester (Novartis, 2303)

Link: https://pubchem.ncbi.nlm.nih.gov/compound/2303
Set type: drug perturbation
Association: gene-drug perturbation associations by differential expression of gene following drug perturbation
Measurement: gene expression by RNA-seq

Increased expression (2):
- TIMM8B (translocase of inner mitochondrial membrane 8 homolog B)
- FAU (FAU ubiquitin like and ribosomal protein S30 fusion)
